# NOTCH_INHIBITION_GDS2794_61_human_MOLT4 (T-cell acute lymphoblast leukemia) cells

Organism: Homo sapiens
Source: Harmonizome dataset GEO Signatures of Differentially Expressed Genes for Gene Perturbations
Set type: gene perturbation
Association: gene-gene associations by differential expression of gene A following perturbation of gene B
Measurement: gene expression by microarray

Increased expression (215):
BTG2-DT, GPS1, CREG2, ABCF2, CEACAM8, LRRC2-AS1, ZNF280B, RHCE, KCNK6, ADGRG4, RFPL1, ADI1, TOP2A, CLXN, LEPROTL1, MED22, PRMT6, LINC00526, USP32, LOC339166, PMPCB, HTN1, LOC101929473, SLC30A10, TMEM192,
SLC2A10, MN1, PDE11A, HADHA, HMOX1, KCND1, BAD, KRT6A, POLR1D, EIF5, AMHR2, LOC153577, CUL5, PROC, IFT57, PHKA1-AS1, FCGR1BP, PTPDC1, CHKA, CUL7, RAB11FIP2, HERC4, RAD52, VPS26A, LOC101928012,
PTPRD-AS1, SGCZ, LOC101928307, LOC100506858, PRPF4, NYAP2, NKRF, ATP2C1, TFDP3, PLCB4, ADAMTS9-AS2, FMR1NB, HINT1, ATP6V1G1, TPT1, PXDNL, NEUROG3, PRNT, TOR1AIP1, KIF3A, PIP5K1A, ARHGAP23, MRGPRX1, FOXD2-AS1, C8orf88,
ZNF852, P2RY1, USP46-DT, AMPH, EXOSC4, BAGE, RBM39, TUBBP5, SDHAP1, EIF2A, LOC101928893, FLJ36840, TPD52L2, VPS9D1-AS1, ZBED3, LOC101928851, KCNJ16, CDC14C, GABRR1, CNTN3, LOC102723927, MCEE, KDELR1, CIAO1, BHLHE41,
LOC100506895, LCE2B, MALSU1, GFUS, ASAP1, SEMA6C, SLC5A4, UVRAG-DT, WFDC3, GNAS, PCMT1, COPS2, LOC100132077, HSPA1A, CD96, MED1, MYF5, ZNF112, TM2D2, ADNP2, ERMN, GNG11, SGCA, STAB1, SLC6A6,
EIF3K, RHAG, NEXN-AS1, LOC101928622, NR3C2, ZNF560, DCLK1, CYP7A1, SPRR2C, MAP3K20, LOC100127886, LRRCC1, LOC101928386, CHL1-AS1, LOC285423, DDX46, THUMPD2, GINS2, LAPTM4B, POMGNT2, GFER, IFIT1, NOL12, ADPRM, CDH7,
CCDC43, ANKRD19P, PERM1, LY86, RNF44, ACSF2, CCDC66, MATN3, FRG1, ZBBX, PF4V1, TUNAR, GGCT, ANAPC4, LOC339988, HOXA5, LACRT, TFB1M, ERICH6, C8B, P2RX3, DGUOK, HSP90AB1, MRPL43, LOC100129476,
PRO1804, LOC100288656, DKFZP586I1420, MAGEB18, CYP4X1, TMEM235, ABCC6P1, CCNA1, PABPC5, SPANXA2-OT1, LINC01516, GABRR3, CADM1, NOS1AP, FAM218A, PBXIP1, SMIM24, TBX22, TMEM169, RAPGEF1, LOC100131763, LOC100132207, PDZD9, MAPKAPK5, LOC283435,
MRPS30, RGS6, FAM76A, LOC100506236, ZNF213-AS1, DGKI, IAH1, LRCH4, ZNF358, CCNT2-AS1, LOC101928995, LOC440982, CDS2, KCNMB4, SOD1

Decreased expression (258):
ACMSD, ACTR3, ADAD2, ADAP2, ADGRG2, ADTRP, AGBL2, ALLC, AMOTL2, AMZ2, ANGPTL6, APH1B, ARHGAP24, ARNT, BABAM1, BBOX1, BGLT3, BHMT2, BICDL2, BPIFB2, C1D, CA2, CAMK2N1, CCDC102B, CCDC183,
CCDC27, CCDC70, CD99, CDC42EP5, CDC5L, CFHR5, CHRD, CHRND, CIMIP4, CLEC4G, CLIC2, CLIC3, COX18, CRYBG1, CSF2, CST1, CSTF3-DT, CWF19L1, CXXC1, CYP24A1, D2HGDH, DCAF11, DCBLD1, DCLK3, DCTN1-AS1,
DDX18, DDX4, DENND4A, DIP2C, DMRTB1, DNAI3, DNM1P35, DPAGT1, DPH6-DT, DTX1, EDC4, EEF2K, EGFEM1P, EHD3, ELOVL5, ERCC5, ERICH3-AS1, FADS1, FAM149B1, FANCG, FCGRT, FCN1, FCRLB, FLG2, FLJ36848,
FOLR1, FOXR2, FOXS1, GAB4, GABRA3, GNAT3, GPT2, GRIK1-AS1, GTF2A1L, GTSE1, GZMB, HES4, HLA-DMA, ID1, IDO2, IER5, IFT81, IGKV1OR2-108, IGLV1-44, IL23A, IL26, IMP3, IMPG1, ITLN1, KARS1,
KAZN, KCNA1, KCNA5, KCNJ3, KCNMB1, KCTD20, KDM4B, KRTAP2-1, LINC00189, LINC00485, LINC00518, LINC00690, LINC00691, LINC00698, LINC01242, LINC01300, LINC01590, LINC02961, LOC100129447, LOC100131180, LOC100131262, LOC100131508, LOC100132005, LOC100133131, LOC100287221,
LOC100287576, LOC100506557, LOC100506870, LOC101060553, LOC101927244, LOC101927657, LOC101927735, LOC101928191, LOC101928694, LOC101928797, LOC101929172, LOC101929241, LOC101929413, LOC101929505, LOC102659288, LOC157273, LOC283516, LOC285043, LOC285889, LOC339622, LOC440570, LOC441025, LOC57399, LOC642620, LOC643549,
LOC729887, LRRTM4, LYG1, MAL, MANSC1, MBD4, MCMDC2, MIR3667HG, MPLKIP, MRM1, MRPS15, MYH7, MYO7B, NAA40, NCKAP5, NECAB1, NEMP2, NFKBIA, NFYC-AS1, NLK, NUTM2F, OR4D2, OR52K3P, ORM1, PARP4,
PATJ, PCDHB8, PLAT, PNP, POLR2C, POU4F1, PPFIA4, PRKG1-AS1, PRO2958, PXT1, PYCR3, R3HCC1, RAB9BP1, RAMP2, RD3, RHBDD2, RNASE11, RPS4Y1, RSPH4A, SERPINB6, SERPINF2, SFN, SH2D4B, SIN3B, SLC16A5,
SLC18B1, SLC41A2, SLN, SLPI, SMO, SPANXC, SPHKAP, SPRNP1, SPRY4, SSTR3, ST6GALNAC3, ST8SIA1, SV2B, TAF2, TAF8, TARP, TBC1D17, TEX10, TIMD4, TM4SF20, TMEM229B, TMEM255B, TP53I11, TPH2, TRBV7-3,
TRIM58, TRIM69, TRPM5, TSPAN9, TTTY11, TUBB2B, TXK, UBXN2A, UHMK1, USP26, VEGFD, VNN2, WDR7, WIF1, WNT8B, ZBED2, ZC3H12A, ZCCHC10, ZCRB1, ZDHHC23, ZKSCAN1, ZMIZ2, ZNF100, ZNF134, ZNF140,
ZNF334, ZNF346, ZNF510, ZNF521, ZNF584, ZNF793, ZNF8, ZPBP2

Study: GDS2794
Link: http://www.ncbi.nlm.nih.gov/geo/query/acc.cgi?acc=GDS2794
